CRCGN014_HEPG2_3H:K03
Homo sapiens, Harmonizome dataset Carcinogenome Chemical Perturbation Carcinogenicity Signatures

methyl methacrylate 39.0 um perturbation at 3 h in HEPG2 (Carcinogenome)

Set type: small molecule perturbation
Association: gene-small molecule perturbation associations by differential expression of gene following small molecule perturbation
Measurement: gene expression by L1000 assay

Increased expression (30):
CBR3 ADRB2 BZW2 CLPX CXCL2 PPARG TIMM22 PPP1R13B CYCS KCNK1 JADE2 KIF20A PNKP PLSCR3 RPS6KA1 EVL GATA2 PIP4K2B RPP38 PCDHB11 CDK19 SPTAN1 VAV3 TAC4 IGHMBP2
PFAS PCOLCE TREM1 NOSIP COX8A

Decreased expression (33):
- CASP7 (caspase 7)
- SLC7A5 (solute carrier family 7 member 5)
- DNM1L (dynamin 1L)
- MPC2 (mitochondrial pyruvate carrier 2)
- DNTTIP2 (deoxynucleotidyltransferase terminal interacting protein 2)
- PPP2R5E (protein phosphatase 2 regulatory subunit B'epsilon)
- ST6GALNAC2 (ST6 N-acetylgalactosaminide alpha-2,6-sialyltransferase 2)
- CTSD (cathepsin D)
- TLR4 (toll like receptor 4)
- ZNF586 (zinc finger protein 586)
- RGS2 (regulator of G protein signaling 2)
- TCEAL4 (transcription elongation factor A like 4)
- DCAF6 (DDB1 and CUL4 associated factor 6)
- FDFT1 (farnesyl-diphosphate farnesyltransferase 1)
- ITFG1 (integrin alpha FG-GAP repeat containing 1)
- TLCD3A (TLC domain containing 3A)
- SPINT1 (serine peptidase inhibitor, Kunitz type 1)
- TES (testin LIM domain protein)
- TBC1D31 (TBC1 domain family member 31)
- FIS1 (fission, mitochondrial 1)
- SYNPO2 (synaptopodin 2)
- PRSS22 (serine protease 22)
- SNCA (synuclein alpha)
- CCNH (cyclin H)
- MVD (mevalonate diphosphate decarboxylase)
- RAI14 (retinoic acid induced 14)
- SLC30A1 (solute carrier family 30 member 1)
- LYZL6 (lysozyme like 6)
- EPB42 (erythrocyte membrane protein band 4.2)
- E4F1 (E4F transcription factor 1)
- DAPP1 (dual adaptor of phosphotyrosine and 3-phosphoinositides 1)
- SENP6 (SUMO specific peptidase 6)
- GRB7 (growth factor receptor bound protein 7)
